Set: Bach1 Self-Renewal Mesendodermal Embryonic GSE113817 1
Species: Homo sapiens
Database: Enrichr library RNAseq Automatic GEO Signatures Human
Study: GSE113817
Set type: genes differentially expressed between conditions of a GEO RNA-seq study

Up-regulated or higher (250):
ABCG2, AC093616.4, ADAM19, ADGRE5, ADIPOR2, AGTRAP, ALDH3A2, AMER1, AMIGO2, AMOTL1, APCDD1, APLNR, ARHGAP40, ARHGAP6, ARPIN, ARSL, ATOH8, ATP6V0C, B4GALNT3, BAHCC1, BDKRB2, BORCS5, C1orf159, C1orf174, C1orf226,
C1QTNF6, CADM1, CCDC167, CCDC77, CCDC92, CCND1, CCND2, CD9, CDCA3, CDK10, CDKN3, CENPS, CER1, CERCAM, CHFR, CLSTN1, CNTFR, CNTNAP2, COL5A1, COLEC12, COLGALT2, COMMD8, CRACR2A, CREBL2, CTD-2228K2.1,
CTD-2311M21.2, CTNNB1, DCP1B, DES, DKK1, DKK4, DLC1, DMD, DRAXIN, DSEL, DTWD2, EFNB1, EGFLAM, ENO1, EOGT, EOMES, EPB41L3, EPHA4, EPHB3, EPOP, ERC1, ERICH2, EXOSC10, FAM110B, FAM114A2,
FAM174B, FAM53B, FBN1, FBXL14, FGF17, FGF8, FIGNL1, FOLR1, FOXA2, FOXB1, FOXJ2, FOXK1, FSCN1, FZD1, FZD10, GAD1, GATA4, GATA6, GBX2, GDF3, GMPR, GNE, GPRC5B, GSC, HAS2,
HAS3, HDAC6, HERC2P3, HMOX1, HOXA1, HOXB1, HOXB2, HOXB3, ICMT, IER3, IFFO1, IGFBP7, IL17RD, IL1RAPL1, INPPL1, ISLR, ITFG2, ITGA5, KCNA5, KCNG1, KICS2, KIF1B, LEFTY1, LEFTY2, LRIG3,
LRP4, LRP6, LRRN2, M6PR, MACROH2A2, MAGEB3, MATCAP2, MCC, MDFIC, MERTK, MIXL1, MLLT6, MMP2, MSH5, MSRB3, MTOR, MYORG, NANOGP1, NBPF15, NCAPD2, NECAP1, NECAP2, NHLH2, NKD1, NKX1-2,
NODAL, NPHP4, NR5A2, ODF2, OLFML3, OSBPL6, PALS2, PARP3, PCDH10, PCDHB17P, PCDHGA10, PCDHGA11, PCDHGC3, PCDHGC4, PCED1B, PDCD6IPP2, PDK1, PHF13, PIK3R1, PITPNM2, PITX2, PLXNA2, PPP1R16A, PPP1R3B, PRDX1P1,
PREX1, PRMT3, QPCT, RAD51C, RAD51L3-RFFL, RAI1, RBP1, RERE, RGL1, RGMB, RHEX, RHNO1, RIMBP2, RIOX2, RNF185, RNF43, ROR2, RXRG, SDK2, SERPINE2, SFXN1, SLC25A37, SLC2A3, SLC35E2A, SLC35E2B,
SLC39A8, SLC47A1, SLFN13, SLIT2, SLITRK5, SMUG1, SOX17, SP5, SPATA6, SPRY1, SRGAP2B, ST8SIA2, STIM1, STOX2, STRA6, TANC1, TBL1Y, TBXT, TCHP, TENM4, THNSL2, TIAM1, TLN2, TMEM123, TMEM132C,
TMEM201, TMEM88, TNC, TNFRSF1A, TNFRSF1B, TSPAN9, TTC28, TUBB2A, TUBB2B, UHRF1, USP3, VAMP5, VAMP8, WDR27, WLS, WNT3, WNT3A, WNT5B, WRAP73, ZEB1, ZNF285, ZNF438, ZNF600, ZNF702P, ZYG11A

Down-regulated or lower (250):
GLCCI1, POFUT2, NALF2, CLDN6, HLA-DPB2, RARRES2, NPNT, ADGRG2, MFSD6, GADD45G, ATP8A2, FAM229A, MMP16, EGLN3, KCNN4, UBE2G2, PLEKHA2, TLE5, BMP6, IDO1, RIMS1, FAM78B, ZBED3, PIWIL2, RNF144B,
ANKRD34B, AR, TRERF1, SYT6, RIPK4, STMN3, SORBS2, TMPRSS2, SAMHD1, TMEM178B, SCNN1A, SH3YL1, OVOL1, MARVELD3, KCNG3, POU3F4, MAP7, KIAA0319, ALPG, SLC7A3, LHX4, INHBA, SARM1, ABHD4, ZNF512B,
FGF2, UBQLN2, CHGB, PLPP1, SLC27A2, PARM1, LUZP2, SUMO3, TCF7L2, BTG1, PELI2, TMEM200A, SIRT1, HS3ST2, TSLP, ADGRF3, RAB39A, ICOSLG, KDR, URGCP, DRD2, CRYBG1, SYP, C2CD2, GLI1,
ESRP1, XKR7, MMP24, SNCAIP, ZNF385B, SLC25A21, MAPK8IP2, MFGE8, MCM3AP, FEZF1, FRAT2, CCN2, EDIL3, ADCY1, FGF23, HRH3, CADM2, AKIRIN1, GNA14, CAT, CKMT1A, TM4SF18, CACNG8, EPHB6, TMEM121B,
PCDHB3, MKRN3, SCN9A, MYB, CLDN7, TMX1, MXRA7, AASS, FAM110C, DNM3, ICA1, MT1H, ST14, ALKAL2, ARMCX3, PROM1, ELAVL2, MEGF10, ANKRD10, BNC2, RETREG1, ADM, TMC1, PLD6, NLGN4X,
KIF1A, HEXB, KIF5A, CD8A, GRM3, TSPEAR, GNG4, C21orf58, RIPOR2, ACTC1, TMSB4Y, TTYH1, TMEM151B, FOXO1, TLE2, PDXK, RNF125, SYT4, TERF1, CPZ, IGFBP3, CDC50B, GULP1, DDAH1, FAXC,
CRYL1, PRMT2, TSHZ3, PLBD2, TMLHE, CSMD2, BICDL2, KCTD5, USP43, CALN1, TRIM54, TUBB3, CADPS2, TJP2, NMNAT2, MEX3C, GET1P1, U2AF1, RRP1B, PKD1P6, PWP2, GRHL2, DCUN1D2, MRAP2, GRB10,
CCN1, DEPTOR, RNF39, COL4A3, TNFRSF11A, OSBPL10, MAL2, APELA, NFIB, GRAMD2B, SGMS1, ADRA1A, NAP1L3, GPR176, PCDHB5, GJD2, EPN3, PHF21B, LAD1, ST8SIA3, PEX5L, ECEL1P2, NAP1L2, STC2, FOXI2,
MTARC2, PPM1B, RAB19, ALOX12P2, SELENOV, GALNT3, B4GALT4, TMEM200C, CH507-9B2.1, FOXD3, GATD3, RAB15, C1orf94, KDM4A, NECTIN3, B3GALT5, DNER, KCNMA1, TOB1, PRRG4, SLC16A14, ANKRD30BL, DIP2A, NPTXR, PPP2R2B,
PCDHGA3, TOX, TMEM163, MTMR12, TRAPPC10, RABGAP1L, ZNF469, PRDM14, PTTG1IP, INSM1, FAM171B, PCNT, SP110, SLC68A1, ZNF860, WDR24, ARMCX1, CBS, BDNF, FSTL1, NDUFV3, SNTB1, OTX2, UNC79, SLC37A1
